Gene list: A549 BMS-911543 1ΜM 72H
Species: Homo sapiens
Database: Enrichr library Sciplex Drug Perturbation Signatures 2025
Set type: genes differentially expressed after treatment with a drug or compound
Resource: https://jaspar.elixir.no/

Up-regulated or higher (500):
FNDC3A, NBEAL1, SNAP25, PUS7, DHX57, PAFAH1B2, ASXL2, PCED1B, BTRC, MTMR12, ANKRD44, CA12, GPC6, GLRX3, THSD7A, LRIG2, CUL5, WIPF1, CADM1, EML4, DIAPH2, XRN2, SYNJ2, ARFGEF1, GLIS3,
TRA2A, BRAF, DDX17, SH3PXD2B, PHKB, AXL, WDFY1, MTDH, SYNE2, METTL16, P3H2, PTPRF, SRSF4, ABTB2, COP1, ENSA, PLOD2, LGMN, TMOD3, LRP11, CNKSR3, SAMD4A, SHLD1, CP, ZBTB20,
TTC28, PTPN2, UNC13B, SLC41A2, FILIP1, MAGI2, NR2C2, THSD4, MTCL1, ELL2, TTC19, GBE1, TNFAIP8, CCT3, HMGCS1, GABPB1, ATG13, RAB27B, GULP1, MFF, TRMT2B, GALNT10, TULP3, NCOR1, NDUFS4,
PLCB4, GDF15, OGA, ZNF254, ABCD3, PAN3, TFDP2, ZNF146, BMPR1B, TBC1D14, KDELR2, RBBP8, NR1D2, TASP1, ZMYM2, AKT3, NEDD9, YIPF4, ARHGAP5, SLC12A2, RASSF3, PERP, RIN2, RORA, CLINT1,
USP34, GPATCH8, MAN2C1, TSPAN15, RICTOR, PON2, RELB, ATXN3, AP3B1, DARS1, FAM107B, RALGAPA1, CMIP, NEB, NEK9, JMJD1C, TRRAP, NR4A1, OSMR, UBE2O, SPATS2, CYTH3, BAIAP2L1, COG5, NDRG1,
CEP112, MMAB, DCDC1, MYO9A, INVS, DNMT3A, ST6GAL2, ABHD12, AGAP1, RBM6, PRG2, DENND5B, EGLN1, SEC31A, SH3RF1, ARHGEF28, NTRK3, TGFBR2, HERC4, MAP2K4, MYO18A, PTK2, NBEA, SLC2A13, PBX1,
PDPR, SIL1, BMPR1A, NFAT5, TM4SF1, AKAP11, KDM5B, TMEM156, RARRES1, SETD5, ELP3, ABHD3, USP36, NFKBIZ, FYCO1, MTHFD1L, ELOF1, KCMF1, CDK19, PPP1R12A, PIAS1, TM4SF4, FGA, UNC5D, CNOT4,
SSH1, XRN1, WWP2, TAF1B, SEC23A, PLEKHA5, ATP2A2, CDC42BPA, SORT1, BABAM2, MEF2D, CHCHD3, MCU, LRMDA, DCAF7, XPOT, SUCLG2, RNF19A, TM9SF3, FBXL17, FHIT, ASCC1, HLA-E, ROBO1, UBE2R2,
HLA-DMB, JAZF1, WDR26, TNPO3, SLC17A5, EIF4A1, CPT1A, PTBP3, BCOR, NUFIP2, CPPED1, EXOC6B, KMT2C, PPP3CA, PPM1G, ARIH1, USP33, TBC1D8, SPAG9, AKAP9, RPL36A, RBM3, NR3C1, NGLY1, EHBP1,
DDHD1, ZNF346, MAP4K5, AKAP13, KLHL5, PDLIM5, ITGB5, VPS54, CFDP1, TSKU, PRDM5, SNTB1, NECTIN2, GCC2, NUP98, UNC13A, PARP14, IST1, NPLOC4, CANX, SEPTIN6, CALU, CACNA1D, AGR2, TANC2,
GSE1, FAM168B, MCEE, MYO5C, SECISBP2, BCAS3, KDM2A, SMAD2, PTGS2, RAP1B, TTC39C, PHACTR2, PRPF8, WWP1, FBXO16, KMT5B, IPO9, TPT1, TSG101, GFPT1, PPP3CC, MUC5B, FBXW7, SPPL2A, PRKCA,
EPS8, TCF12, ARB2A, VPS13D, MLLT10, CCDC68, IBTK, MYO6, RAB6A, TRAM1, PSMA5, PDE8A, CTSL, NINL, ARFGEF3, TM9SF2, PRKAA2, RGS17, RAB2A, NFX1, SKIC3, ESYT2, PHTF2, IL1R1, TOGARAM1,
IFT52, PLA2G4A, LIMCH1, CDK13, ZC3H14, YIPF5, EXT1, SIK3, ETFA, MORF4L1, CYP24A1, TNFRSF21, KIF13A, IGF2BP2, SMC5, MRPL20, FBXL20, BTAF1, ENOSF1, PCDH9, CAP1, PATJ, GNAS, RAPGEF1, PMEPA1,
UBE2Z, LPGAT1, CAMK2D, KLF5, MUC5AC, CCDC6, ANKRD40, CCNT1, FN1, LARP1B, GNPDA1, BTBD9, RERE, SIRT1, LRP5, MAST2, NOVA1, ANKH, ARHGAP26, PTP4A2, ACVR1, ERC2, MARCHF7, FNBP1L, TNRC6B,
SLC25A21, DGKD, LLGL2, QRICH1, PMS1, CFLAR, ANKRD28, SCMH1, PAPSS2, AKAP12, UBE2D2, FER, SVIL, GNAI1, STRN3, AFF4, KLHL29, RRBP1, PANK2, NRG1, EXOC2, IGFBP3, AP2B1, TFPI, KIFC3,
PUM2, DNAH5, RHOG, DCAF6, PCBP2, STAMBPL1, DSCAM, SEC24D, SH3PXD2A, SMURF1, ILRUN, TEAD1, NCOA6, MAN1A2, DCAF10, HM13, FOSL1, NCKAP1, CPEB4, LAMB1, LSM14A, HMOX2, TMTC2, GOLGA4, COMMD10,
BMERB1, ABCC3, TNRC18, ACBD3, CREB1, ZNF704, ERCC6L2, GRAMD1A, MAP7, BRMS1L, RBM20, TAX1BP1, ANXA13, CYP20A1, SP3, SMOX, CCDC57, PSMD5, NEMF, ELF2, MICAL3, DENND5A, FCGBP, FRMD3, BAG1,
PDE1C, DOCK5, FBXO11, LMO7, PCSK5, RSL24D1, USP22, BICC1, TMC5, TCP11L1, LTBP1, ANXA4, EIF4G3, BAZ1A, DNAJB14, SH3D19, LINGO2, IFT81, BCAR3, SIMC1, IL15, RHPN2, PIK3CB, ADAM17, CRIM1,
EIF4E, IQCJ-SCHIP1, GPHN, TMEM263, USP54, HIP1, CEP350, SREBF2, SLC2A3, CNOT6, DMAC2L, CNTNAP3B, CTBP2, RBM39, SIK2, AKAP10, GOLPH3, MTUS1, HDLBP, SESTD1, TNPO1, DYNC1LI1, PAPPA, MAML3, USP9X,
ZC3H12C, FGB, D2HGDH, ARNT2, DHRS3, CUL3, RNASE3, GPCPD1, PAFAH1B1, LMBR1, GLG1, SMIM14, ROCK2, PTPRM, ING5, MAP3K20, CPLANE1, ARMH3, TP63, RNF115, KANSL1, REV3L, TMEM41B, MLPH, CD46

Down-regulated or lower (499):
ABCC1 ABCC2 ABCF2 ABR ABTB3 ACACA ACSL3 ACTN4 ADAM10 ADCY9 AFG2A AHCYL2 AHNAK AHNAK2 AIG1 AK1 AKR1B1 AKR1B10 AKR1C1 AKR1C2 AKR1C3 ALDH1A1 ALDH3A1 ANKRD11 ANKRD52
ANO10 ANTXR1 ANXA2 AOPEP AP2A2 APLP2 ARHGAP11B ARL15 ARL5B ARPC2 ASPH ASPM ASTN2 ATAD2 ATG7 ATP10A ATP1B1 ATP5F1E ATP7A ATRX AVPI1 BASP1 BAZ1B BAZ2A BICDL1
BIRC6 BLM BLTP1 BRCA1 BRCA2 BRI3BP BRIP1 BSG C2CD2 CACNA2D1 CALR CASP8AP2 CAVIN1 CBX5 CCAR1 CCDC88A CCND1 CCNI CCT7 CD151 CD44 CD63 CD81 CDC50A CDK12
CENPF CENPI CENPP CEP170 CEP78 CGGBP1 CHD3 CHEK2 CHPT1 CLASP1 CLASP2 CLIP1 CLOCK CLPTM1 CLTC CLU CMTM8 CNNM1 CNOT1 CNOT10 CNTLN CNTN1 COL5A2 COMT COPA
COX6A1 COX7A2 CPEB2 CPLX2 CREBBP CTDSPL2 CTIF CTPS1 CUX1 CYBA DHDDS DIAPH1 DIAPH3 DIP2B DLG5 DNAJC5 DNM1L DPYSL2 DSPP DST DTNB EBF1 EDF1 EDN1 EEA1
EIF2AK2 EIF4G1 EIF5B EMC3 ENO1 EPB41L1 EPHX1 ETF1 EVI5 EYA3 FADS2 FAF1 FAM168A FAM174B FAM222B FANCA FANCC FANCI FBL FBN2 FDPS FGD6 FKBP4 FLNA FLNB
FLOT2 FMNL2 FOXK1 FTL G3BP2 GAN GAPDH GART GATAD2A GCLC GMPS GNL3L GPRIN3 GPX2 GRB2 GSK3B GSTCD GTF3C4 H4C3 HACD3 HECTD1 HELLS HELZ HIF1A HMOX1
HSP90AA1 HSP90AB1 HSPA8 HSPD1 IGF1R IGF2BP1 IGF2BP3 IKBIP IPO11 IPO7 IREB2 ITGA6 ITGB1 ITPRIPL2 ITSN2 JAK2 JUP KANK1 KARS1 KDELR1 KDM4C KHDC4 KIAA1958 KIF18B KIF5B
KNTC1 KRT18 KRT7 KRT8 KRT81 KTN1 L2HGDH LARP1 LCOR LCORL LDHA LIMD1 LIN9 LITAF LMNA LOC112694756 LONP2 LRIF1 LRP6 LTN1 MACF1 MAGT1 MAP3K13 MAP3K14 MAPKAP1
MARK3 MCM4 MDM2 MED13L MEGF8 MEGF9 MELK MFHAS1 MGST1 MINK1 MIS18BP1 MKI67 MKLN1 MLEC MMS22L MORC4 MPG MPP3 MPZL1 MRPS34 MSH2 MSI2 MUSK MYO10 MYO19
MYO1E MYO5A MYOF N4BP2L2 NAMPT NCOA2 NCOA3 NCOA7 NDRG3 NDUFB2 NEDD4 NEIL3 NFE2L2 NFIA NLGN4Y NLN NPAS2 NQO1 NRCAM NRDC NRF1 NRIP1 NRP1 NSD3 NSRP1
NT5C2 OSBPL10 OSGIN2 PA2G4 PACS1 PACSIN2 PALLD PAPOLA PARD3 PARK7 PARN PAWR PBRM1 PCDHB16 PCMT1 PCNA PCNX1 PDE4D PDE7A PDIA4 PDIA6 PDS5A PECR PELP1 PFN1
PHACTR4 PHB2 PHF14 PHF20L1 PHGDH PHKA2 PICALM PIK3C2B PKM PKN1 PLCXD3 PLEC PNKP POLA2 POLR1A POLR2A POTEF PPIB PPM1H PPP2R2A PPP4R3B PPP6R2 PRC1 PRKCE PRKCSH
PRKDC PROC PROCR PRRC2B PSEN1 PSMC4 PSMD4 PSME3IP1 PSME4 PSPH PTER PTGES2 PTGR1 PTMA PTMS PTPRA PTPRJ PUF60 QSER1 QTMAN R3HDM1 RAB10 RAD18 RASAL2 RBFOX3
RCC1 RECQL RFX7 RHOT1 RIC1 RNF213 RNGTT RPH3AL RPL12 RPL18 RPL19 RPL23 RPL23A RPL27A RPL29 RPL30 RPL4 RPL7 RPLP1 RPN1 RPS11 RPS12 RPS19 RPS2 RPS3
RRM1 RSPO3 RTN4 RTTN S100A10 S100A4 S100A6 SAMD5 SAMD8 SBNO1 SCD SCFD2 SDCCAG8 SEC14L1 SERPINE1 SFMBT2 SFTPA2 SGCD SGMS1 SHANK2 SIPA1L3 SKA2 SLC39A11 SLC3A2 SLC7A5
SMC3 SMC4 SMG1 SMG6 SNRPB SNTB2 SNX29 SNX4 SNX6 SON SPECC1 SPG11 SPIDR SPSB1 SPTAN1 SPTBN1 SQSTM1 SSH2 SSR3 STAG2 STAT5B STAT6 STIM1 STIP1 STK24
STK32B SYT1 TAF15 TAF3 TANK TAOK1 TBC1D4 TBK1 TBL1XR1 TCF7L2 TENT2 TGFBR3 TGOLN2 TICRR TK1 TM7SF3 TMBIM6 TMEM65 TMPO TMSB4X TNS3 TOMM20 TOP2A TPD52 TPI1
TRIM28 TRIM33 TSC22D1 TTC8 TUBA1B TUBB TUBB4B TXLNG TXN2 TXNDC11 UBA2 UBAP2 UBC UBE2M UBL4A UBR1 UBR5 UBTF UGDH UHRF2 UIMC1 UST UTP6 UXS1 VCL
VDAC2 VGLL4 VMP1 VPS13C VPS53 VPS72 WDFY2 WDHD1 WWC1 WWOX WWTR1 XPR1 XRCC6 YWHAE YWHAG YWHAZ ZC3H4 ZMPSTE24 ZMYM1 ZNF235 ZNF280D ZNF367 ZNF618 ZNRF3
